Triphenyl-Phosphate
Homo sapiens, Enrichr library LINCS L1000 Chem Pert Consensus Sigs

Set type: genes differentially expressed after treatment with a drug or compound
Resource: https://maayanlab.cloud/sigcom-lincs/#/Download

Up-regulated or higher (246):
ABAT, ABCC4, ABCC5, ACTA1, ACTC1, ANKRD11, ANKRD28, AOC1, AOPEP, AOX1, AP5M1, APIP, APOD, ARG2, ATP8A1, BAG2, BCHE, BCL2A1, C2CD5, CALML5, CAMK2N1, CAPG, CCL20, CCL21, CCNB1,
CCNB1IP1, CCNB2, CCNH, CCP110, CD320, CD55, CDA, CEMIP, CEP57, CEPT1, CHEK1, CHN2, CLIC3, CNBP, CNDP2, CNPY3, COCH, COL11A1, COL16A1, COL7A1, COL9A2, COL9A3, COLEC12, COMP, COTL1,
COXFA4L2, CRISPLD2, CSGALNACT1, CSK, CSNK2B, CST3, CTSH, CYP11A1, CYP39A1, DBI, DEK, DENND5A, DES, DHCR7, DICER1, DIP2C, DLK1, DPYSL3, DSG2, DSP, DST, EGR1, EGR3, EIF2S3, EMP3,
ESD, F5, FADS2, FCN1, FDX1, FERMT1, FLNB, FMOD, FOXE1, FRAT1, FRAT2, FZD5, GAB2, GATA6, GBP2, GCA, GCH1, GMDS, GOLGA8A, GPATCH8, GPER1, GPR137B, GPRASP1, GPSM2, GPX2,
GRB14, GREB1, GRIA2, GSTA4, GSTT1, GSTT2, HBP1, HMG20B, HMGCS1, HNRNPH3, HPCAL1, HSD17B11, HSD17B4, HYAL1, IGF2BP3, IGFBP5, IL1RN, IL32, IL33R, IRS1, ITGA10, ITGB1, KCNN4, KCTD14, KDM3A,
KDM6A, KIF1B, KIF20A, KIF23, KLK11, KYAT3, KYNU, LAMB1, LAP3, LCK, LEF1, LGR5, MAB21L2, MAD1L1, MAP4K4, MAP7, MATN2, MED14, MFAP2, MNDA, MT1G, MT1X, MTERF3, MTMR11, MYO1D,
NAGK, NAV2, NDRG1, NFASC, NFE2L3, NINL, NMI, NR1I2, NTS, OAS3, PAK1, PCCA, PCNA, PCP4, PDCD4, PDE10A, PDE8A, PDIA5, PDZRN3, PFN2, PHF10, PHF11, PHF3, PIP, PIP4K2A,
PLCB4, PLEKHM1, PLOD2, PPA1, PPFIBP2, PPIB, PRAME, PTPN2, RAMP1, RBPJ, RELB, RGS10, RHCG, RMND5A, RNF130, RNF144A, ROBO1, RPF1, RPS5, RPS6KA5, S100A12, S100A4, S100A7, SCUBE2, SELENOP,
SERINC5, SERPINA1, SERPINA3, SHMT2, SHTN1, SLC16A6, SLC19A2, SLC23A2, SLC39A14, SLC7A7, SLC7A8, SLCO4A1, SORD, SPOCK1, SPRR1A, SPRR2B, SQSTM1, SRD5A1, ST18, STAR, STK26, TARDBP, TBC1D4, TBL1X, TFF1,
TFF3, TIAM1, TIMM9, TMEM123, TMEM158, TMEM45A, TMSB15A, TMX4, TNC, TTC3, TUBB2B, UBL3, UCHL3, USP6NL, UVRAG, VDAC1, VEGFC, WWOX, ZDHHC11, ZNF451, ZNF638

Down-regulated or lower (248):
ABCA8, ABCG2, ADAMDEC1, ADAMTS1, ADGRL4, ADH1B, ADH5, ADIPOQ, AGR2, AKAP12, ALDH1A1, AMIGO2, ANXA1, APOC1, AQP4, ARHGDIB, ARHGEF6, ARPC5L, ASNS, ATP5IF1, ATP5MF, ATP5MG, ATP5PD, ATP6V1G1, ATP9A,
B4GALT5, BHLHE41, BRD3OS, BTG2, C3, CALU, CANT1, CAPN1, CASP10, CAVIN1, CCNF, CD38, CD53, CDC42, CDKN1A, CFD, CFH, CHAC1, CHL1, CIAPIN1, CLC, CLDN10, CLDN7, CMTM6, CNOT7,
COL6A3, CPA3, CPM, CTSG, CXCL2, CYP4B1, DEFB1, DENND1B, DEPP1, DHDDS, DIRAS2, DNM1L, EFHC2, EFHD1, EFNB2, EHD2, ELF3, ELK3, ELL2, EMP1, ENC1, F3, FABP4, FAM107A, FASTKD5,
FBLN5, FCGBP, FEZ1, FGA, FGFR3, FKBP9, FLRT3, FMO2, FMO3, FOXC1, FOXG1, FPGS, FRZB, GABRP, GAP43, GJA1, GLRB, GMFG, GNA11, GNAQ, GNAS, GNG11, GNG3, GREM2, GUCY1B1,
HBD, HLA-DQA1, HLF, HTRA1, IFI27, IKBKE, ITGA8, ITGAE, ITGB1BP1, ITM2A, JAG1, JCHAIN, JMJD6, JPT1, KANK2, KCTD12, KDM5D, KIF1A, KIF5C, KRT19, KRT23, KRT5, LAMC1, LAPTM4B, LEPR,
LGALS3, LPAR1, LPAR6, LYPD1, LYPLA1, MAFF, MAP1B, MAP2, MAPT, MECOM, MEF2C, MME, MMP7, MNAT1, MUC1, MUC16, MXRA7, NAV3, NEDD9, NFATC4, NLRP2, NME5, NOL3, NOTCH1, NPY1R,
NR2E1, NRIP3, NRN1, NRXN1, OLFML2A, OLR1, P2RX5, P2RY14, P4HTM, PCDH9, PDGFD, PLAAT3, PLEKHF2, PLIN1, PLK2, POU2AF1, PRKAG2, PRKAR2B, PRPF4, PSMA7, PSMB4, PSMD12, PTGDS, PTX3, PXMP2,
RAB14, RAI14, RAP1B, RAPGEF2, RARRES2, RASGRP1, RBM3, REEP1, RFTN1, RGL1, RGS1, RGS4, RNASE1, RPS4Y1, SCNN1B, SEL1L3, SLC15A2, SLC1A3, SLC26A2, SLC2A5, SLC35A2, SLC35E3, SLC4A4, SLPI, SMAD1,
SNAP25, SNRPD2, SORBS1, SPAG16, SPAG4, SPINK1, SPINK2, SPRY1, SRGN, SSBP2, SST, ST6GALNAC2, STC2, SV2B, SYNE2, TACC1, TACSTD2, TCF4, TCIM, TENT5C, TFPI, TFPI2, TGFBR2, THSD7A, TIMP4,
TM6SF1, TMEM100, TMEM47, TNFSF10, TOR3A, TPGS2, TRAM1, TRIB2, TRIP6, TSPAN1, TSPAN12, TSPAN13, TTYH1, TUBA4A, TUBB6, TXN, UCHL1, UGCG, WDR45B, YTHDF1, ZBTB16, ZBTB38, ZNF512B
